# MRPL24

Organism: Homo sapiens
Source: CM4AI KOLF21J CRISPRi Gene Perturbation Atlas, Harmonizome

Up-regulated genes (265):
A4GALT ABCA7 ABCC11 ABHD13 ACSM1 ACTA1 ADAMTSL2 ADHFE1 ADRB1 ALAS2 ANKRD30A APOE ARL14EPL ARL5C ARMS2 ASTL ATF6 ATP6V0D2 BAAT BCAN BCAS1 BLMH BMP5 BNC1 BTNL9
CAGE1 CAPN11 CARD18 CDO1 CH25H CHMP2B CHRFAM7A CHRNB3 CHRNB4 CIMIP3 CLCC1 CLCF1 CLEC19A CMTM2 CNIH3 COL22A1 COX10 COXFA4L2 CPHXL2 CSAG1 CSTL1 DCAF4L1 DDIT4 DDX53 DEFB134
DES DHRS4L2 DHRS9 DKK1 DMP1 DNAJC6 DST DYNC2I1 EDAR EDIL3 EEF1A1 EEF1G EIF2B4 EIF2S3 EIF4A2 ENPP5 ESYT2 FAM161B FAM163A FBLN7 FBXO11 FFAR4 FGR FIMP1 FTL
GLYR1 GNLY GOLGA8R GPRC5D GPX3 GRAMD1A GTF2A1L HAO2 HBM HDDC3 HOPX HRCT1 HTD2 HTR3C IARS2 IGFL3 IL7R IRX1 ISM2 ITPKA KCNJ5 KCNK15 KL KLHDC1 KLHL41
KLLN KRT77 LAMB4 LEP LRRC71 LRRC73 LY6L MAGIX MAL MBTPS2 MIA2 MPL MRGPRX3 MRPL44 MRPL53 MS4A13 MTHFD2 MYBPHL MYO1G NBPF11 NDRG3 NEU1 NIPBL NOM1 NOTCH2NLB
NPC1L1 NPFF NPIPB9 NT5C1B NTF4 NXPE4 OR11A1 OR2A1 OR52N4 OR7A17 ORM2 P2RX6 PADI4 PARVG PCDHB10 PDZD9 PFDN2 PHYHIPL PLA2G12B PLAAT3 PLS3 PNMA5 PPM1K PRG2 PRICKLE4
PRKAR1B PRKG1 PRPF40A PRRT4 PRSS41 PSAT1 PSMA5 PSMG4 PSORS1C1 R3HDML RAB12 RAB3A RAD17 RAD23B RAX RBM43 RBP4 REXO4 RGPD4 RNF112 RPL12 RPL18A RPL21 RPL26 RPL3
RPL37 RPL7 RPL7A RPL9 RPP38 RPS16 RPS18 RPS19 RPS2 RPS23 RPS28 RPS3 RPSA RSAD2 SATB2 SCGB3A1 SEPTIN10 SFRP5 SH2D6 SHISA2 SHMT2 SIGLEC15 SLC16A10 SLC22A16 SLC22A24
SLC25A45 SLC26A1 SLC38A3 SLC38A8 SLC46A1 SLC46A2 SLC4A1 SLC5A2 SLC6A18 SLC7A11 SLCO2B1 SLX1A SMLR1 SMYD5 SNAP25 SOFU1 SP100 SPAST SPDEF SPINT3 SPTSSA SPX ST18 STAP1 STK26
STMND1 STX11 SYCP1 SYT15 TAS1R3 TBC1D26 TCF3 TDRD1 TEX29 THRSP TMEM129 TMEM139 TMEM187 TMEM229A TMEM235 TMEM263 TMF1 TOMM20 TPK1 TPPP3 TPT1 TRPM2 TSPAN32 TUBB8 UBA2
UBE2Q1 USP32 VDAC2 VIPR2 VWCE WDHD1 WDR13 WNT9B ZBED6 ZBTB7B ZFP92 ZIC4 ZNF292 ZNF835 ZPLD1
